Gene list: LJP008 HT29 24H-I-BET-0.37
Species: Homo sapiens
Database: Enrichr library LINCS L1000 Chem Pert
Set type: genes differentially expressed after treatment with a drug or compound
Resource: https://clue.io/

Up-regulated or higher (51):
PTN, H3C10, NPIPB3, VIM, LYN, KRT5, EPHX1, DDX3Y, TPD52L1, RRAD, CDKN1A, EIF1AY, PDZK1IP1, P4HA2, AOC1, LGALS3, GABRP, TUFT1, CASP3, CIRBP, KDM5D, NEU1, DSP, DRC9, CCNG2,
SQSTM1, C6orf62, H2BC5, CADM1, MEF2C, SAT1, MED1, CD9, HEXIM1, PHYH, WFDC2, CCDC92, LCN2, CEMIP2, ARFGEF1, TUBA1A, JAG1, MYBL1, FCGBP, RPS4Y1, TUBB2A, NEDD9, SIK1, TAX1BP1, UCHL1,
ATP6AP2

Down-regulated or lower (43):
APOD, CEACAM6, CST1, ANXA3, CCDC86, ANXA10, TNFAIP6, PAICS, TSPAN8, PSPH, VDAC1, DHCR7, AREG, JADE2, RARRES2, FHL1, TM4SF1, GLUL, FABP5, FLRT2, XIST, SRM, LPAR6, CXCL9, AZGP1,
MBOAT7, TIMM9, CD34, CAV1, C7, PXMP2, IRAK1, IFRD2, MRPL19, ITPRID2, PLAAT4, ADH1B, SOX11, MMP9, SLCO4A1, MGLL, HMGCS1, P2RX5
